Gene list: ketoprofen-2316
Species: Homo sapiens
Database: Harmonizome dataset CMAP Signatures of Differentially Expressed Genes for Small Molecules
Set type: small molecule perturbation
Association: gene-small molecule associations by differential expression of gene following small molecule perturbation
Measurement: gene expression by microarray

Increased expression (99):
TFAP2A, CD3D, MAP2K5, LOC100131532, IRF2BP1, AIRE, BUB1, DSC2, NIPAL3, KLRD1, HNF1B, CFLAR, GSTT4, FGFR1, SCRN3, TCF3, PDE1C, INO80D, POU4F1, BLTP3B, LOC440792, MAN1C1, ANKH, TCHH, ADAM12,
SLC66A1, EMID1, SIPA1L3, NF1, TRIM3, CACNA1D, VIPR1, C1QB, C3AR1, MTCP1, ZBTB44, NRG2, CLEC1A, ABCC3, PAX9, ZNF589, SH2D3A, GGT1, PKNOX2, MCTP1, NPRL2, GTF3C5, CLBA1, LIMD1, TNKS,
OPRK1, CD8A, PDGFB, TSC22D4, MST1L, RPL23AP32, RND1, GM2A, ZFPL1, GLYAT, CFHR4, BCKDHB, KLHL25, SERGEF, TERT, TRIM29, PTGS1, FCMR, RRAGB, GPR68, EHD2, TM4SF4, C8orf44, SLC5A2, BCL2L10,
KANK1, ARC, GMPR, ZFP36L2, CHRNB1, PPFIBP2, FGF6, CYP7B1, CLGN, HLA-DQA1, HLCS, DAB2, MAPK8IP3, CYP21A2, DOCK5, VPS13B, SPTB, ASB1, USP46, CYBB, ARHGEF15, VPS37A, SLCO2B1, CHN2

Decreased expression (98):
ANKRD2, ARHGDIB, AUTS2, BAHD1, BTF3P12, C14orf93, CA11, CAPN15, CCDC121, CCDC68, CCDC85C, CDC42EP1, CDK18, CES3, CIDEC, CLCN6, DDX6, DEAF1, DIXDC1, DMC1, DMTN, DNAL4, DUSP13B, DUSP2, DYRK3,
DYSF, EPHX2, ERCC5, ERN2, ERO1A, ESRP2, EXO5, F2R, FBXO2, FLT4, GAN, GPR21, GPRIN2, GRB7, GSTM5, H1-3, H4C6, HOXC8, IDI2-AS1, JHY, KBTBD4, KCNF1, KCNN2, KCNS1, KEL,
LRP5L, LY6D, MED15, MEIS2, MINDY3, MPP3, MUC3A, MYO1F, NLRX1, PDK1, PHC1, PIK3R2, PLEKHM2, PLEKHO2, PRF1, PTPRS, RHPN1-AS1, SEMA7A, SGTA, SLC12A5, SLC12A9, SLC16A6, SLC25A23, SLC44A1, SLC67A1-AS,
STAB2, SULT2B1, TBC1D17, TBKBP1, TBX19, TDRD1, TFF2, TMEM53, TNFSF13, TOM1, TRAF2, TRIM21, TRIM68, TSPYL2, UNC119, USP5, ZCWPW1, ZFP30, ZMAT5, ZNF10, ZNF16, ZNF442, ZNF770
